CA-73-TP18_10uM
Homo sapiens, Harmonizome dataset NIBR DRUG-seq U2OS MoA Box Gene Expression Profiles

Dose=10uM, 3,4-dihydro-6,7-dihydroxy-3-(3,4-dimethoxyphenyl)-2H-1-benzopyran, Lipoxygenase Inhibitors;Antiinflammatory Drugs targeting ALOX12, ALOX5, ALOX15 (Novartis, 353996)

Link: https://pubchem.ncbi.nlm.nih.gov/compound/353996
Set type: drug perturbation
Association: gene-drug perturbation associations by differential expression of gene following drug perturbation
Measurement: gene expression by RNA-seq

Increased expression (7):
- PPDPF (pancreatic progenitor cell differentiation and proliferation factor)
- RPL31 (ribosomal protein L31)
- RHOG (ras homolog family member G)
- PGP (phosphoglycolate phosphatase)
- HSPB1 (heat shock protein family B (small) member 1)
- PRRX2 (paired related homeobox 2)
- RPLP1 (ribosomal protein lateral stalk subunit P1)

Decreased expression (3):
- RPL32 (ribosomal protein L32)
- PDLIM1 (PDZ and LIM domain 1)
- KRT15 (keratin 15)
